Organism: Homo sapiens
Source: Harmonizome dataset Tahoe Therapeutics Tahoe 100M Perturbation Atlas
Set type: drug perturbation
Association: gene-drug perturbation associations by differential expression of gene following drug perturbation
Measurement: gene expression by RNA-seq

Increased expression (100):
IMMP2L, CLIP4, NLGN1, GOLGA4, LSAMP, FHIT, SQSTM1, ZNF292, P4HA1, ZBTB20, SPTBN1, MACROD2, PABPC1, GBE1, PRELID2, PPFIA1, KLHL24, TTC3, SBF2, CANX, CENPF, DST, PMEL, OGA, KMT2C,
BBX, SPARC, HELZ, QKI, KMT2E, PGK1, LCORL, HNRNPU, SFTPA2, KDM5B, LAMP2, RAD51B, KDM3A, CDK19, LINGO2, B2M, HNRNPA2B1, NAMPT, MAGI2, ENO1, YEATS2, LRMDA, EGLN1, FTL, RNF213,
SMYD3, PTMA, GPNMB, CSDE1, PRKD1, FAM13A, TBL1XR1, CAMTA1, AKAP10, TAF15, ERO1A, VIM, SREBF2, AKAP9, CPEB2, BCKDHB, SETD5, SLC1A4, AUTS2, SPAG9, FNIP1, TBC1D5, HSP90AB1, FMNL2, PHF21A,
RBPJ, RPS12, SORT1, ARL6IP1, UBR5, STAT1, CEP250, TRIM2, PLP1, ANXA2, PCBP2, SMG1, FXR1, ADAM17, NFE2L1, PDZRN3, WAC, MXI1, ENAH, DYRK1A, WSB1, VPS41, NBAS, SCD, MLLT10

Decreased expression (100):
FN1, FMN1, NRG3, AKAP12, DCBLD2, CCND1, MT2A, CHST11, CXCL8, ICAM1, FNDC3B, CD44, PHLDA1, SERPINE2, INPP5F, TM4SF1, CDK6, HDAC9, IL1RAPL1, ACTN1, SIPA1L1, PPFIBP1, HSPA5, TMSB10, MAML3,
IL1RAP, TEAD1, LRRFIP1, FRMD5, SERPINA3, ABTB2, ANGPTL4, CDH13, HMGA1, IGF2BP2, SH3KBP1, EMP1, EHBP1, WWTR1, ABL2, EXT1, BRIP1, SMURF2, SVIL, ANKRD1, OPHN1, NPC1, ITGB3, DUSP6, MT1X,
USP53, STK10, TMTC2, AGO2, BICD1, ELL2, ACTN4, CEMIP2, NT5E, TNNC1, MCL1, RUNX1, POTEF, NPAS2, IGFBP3, ITGA3, ZBTB38, PITPNC1, SMAD3, NDRG1, ITGB5, GLS2, AMOTL1, COMMD10, ZNF697,
PTK2, HPCAL1, SLC20A1, IER3, MMP12, CTDSPL, DOCK5, PALM2AKAP2, PKM, PHC2, VDAC1, PTPRG, SPRY4, PTPN12, IQCJ-SCHIP1, PLAT, EGR1, TBC1D8, SLC39A11, LAMB1, OSBPL10, NIBAN2, CNIH3, RAB7A, PLEC

Gene set: Trametinib (DMSO_SK-MEL-2
Trametinib (DMSO perturbation in SK-MEL-2 cell line (Tahoe Therapeutics)
